Gene set: Ipatasertib_NCI-H460
Species: Homo sapiens
Database: Harmonizome dataset Tahoe Therapeutics Tahoe 100M Perturbation Atlas
Description: Ipatasertib perturbation in NCI-H460 cell line (Tahoe Therapeutics)
Set type: drug perturbation
Association: gene-drug perturbation associations by differential expression of gene following drug perturbation
Measurement: gene expression by RNA-seq

Increased expression (100):
PDE4D, PSD3, ASPH, GAPDH, PITPNC1, GRAMD1B, PDE10A, CDH13, RPS6, ZSWIM6, TPT1, RPS12, RPL31, NALF1, FMNL2, IMMP2L, PTPRM, RPLP1, RPL37A, NAP1L1, DOCK4, DYNC1H1, RPS8, PRKN, ANXA2,
SPTBN1, RPLP0, HSPD1, TXNRD1, NHSL1, SLC39A8, ADARB2, MAML3, TNPO1, SLC2A13, RPL37, RPL26, HSP90AA1, CAPN2, DOCK5, FOXK1, RPS24, RPL9, RPL12, PKM, ATP1B3, VCL, MCTP1, HSPA8, RPL11,
PPP2R5C, RAB10, RAD51B, MKLN1, NUFIP2, MACF1, DGKD, RPL5, RPS27A, HNRNPA2B1, FTL, RPL13A, FBXL17, RPS2, PTP4A2, RPS3, RPL39, ITPK1, BZW1, AKAP13, NT5C2, INTS6, POTEF, RPS17, LDHA,
SMAD2, AGAP1, RPL23, SPOCK1, EPHA4, RPL35A, LAMC1, ACTG1, PPP3R1, ANKRD17, RACK1, RPS25, WWTR1, PDLIM5, B2M, ENO1, RPL27, RPL7A, SLF1, TUSC3, RPL19, NPAS2, NFE2L2, EEF2, MAP7

Decreased expression (100):
FN1, IGFBP3, NAMPT, HSP90B1, COL5A2, LIMCH1, RASSF8, CD55, EFNA5, SEMA3A, SERPINB2, HSPA5, RBMS3, IL6, MDM2, ZC3HAV1, TMSB10, TMX4, GBE1, FNDC3B, CSGALNACT1, DST, SAMD4A, PLEKHA5, DDX60,
SERPINE2, CANX, ADAMTS6, INHBA, PBX1, TGFBI, GDA, PM20D1, COL8A1, ZEB2, DNER, BASP1, CXCL8, STC1, COL4A6, PDE3A, SLC16A6, TBXT, EGR1, MCL1, TNFAIP3, ANK3, EPB41L3, ELL2, PLCB1,
P4HA1, PTMA, DPYD, S100A6, STEAP1B, NR4A1, ABL2, NEDD1, OSMR, SEMA3D, TFPI, SCN3A, CXCL1, ITPRID2, MAML2, DLGAP1, MGAT5, SLC7A2, FNDC3A, MYPN, CALR, WARS1, TENM3, ARHGEF28, PDE1C,
P3H2, P4HB, ENO2, STC2, PRKCSH, NGLY1, ESM1, NBEAL1, MFF, MARCHF1, SLC38A2, ZMYND8, SOX4, DCBLD2, TFPI2, RAI1, PHF21A, PDE1A, SOX6, NCAM2, HDLBP, BMERB1, IER3, JUN, CEMIP
